SREBF2 KD HUMAN GSE50588 CREEDSID GENE 2823 UP
Homo sapiens, ChEA3 benchmark signatures

Content: genes that go up after a single transcription factor is knocked out, knocked down or overexpressed (GEO study)

Genes (294):
RNF144A, SHMT2, ASNS, EGR3, CCPG1, SMAD5, ELP5, BCAT1, ARL8B, VPS28, FGR, SPATA7, LPCAT1, RPL23, DNASE2, TCEAL4, CCSER2, NSMAF, SLC33A2, RHOBTB3, RPL8, UPP1, BHLHE41, MXD4, RAB11FIP1,
TST, IFRD1, RALA, ARPP19, WDR13, SPRY2, TBL1X, HNRNPA1P33, FIS1, ITGB5, IRS2, CBS, RAB11A, RASGRP3, WASF2, PUF60, CD69, YIF1A, SGK1, GM2A, CUTA, TMEM160, ATF4, ARHGAP1, MFHAS1,
AP2B1, CERT1, FGFBP2, HTRA2, CXCL8, FNDC3A, PRKCH, CBR3, NFKBIE, AP1S2, ERCC1, PSAT1, FTH1, IL10RA, EGR1, CREBRF, RALGDS, ATF5, KLF9, NRROS, CCR7, INHBE, N4BP2L2, HMCES, REXO2,
IRAK2, CDK2AP2, ZNF593, UST, NIBAN1, DUSP1, HINT3, ANXA11, PCK2, MARF1, MAP1LC3B, IRF5, FDX2, PEPD, GARS1, ZSCAN2, RTTN, CTSS, DIPK1A, FECH, CAMKK2, DBNDD1, ZDHHC14, MEX3C, PLIN2,
IQGAP1, PSPH, KLK1, LARGE1, JUN, PDE4B, BMF, CTSA, METTL1, PRNP, PIM1, PUSL1, CTSB, RARRES2, BEX2, WDSUB1, FAF1, EDEM1, TMEM126B, BRI3, BLK, CLIP3, SLC3A2, USF2, ENPP2,
CLCN7, SQSTM1, RGS2, DUSP3, PIGX, YPEL3, PNKD, S100A4, GPAT3, ANXA1, SPRED1, SH2D3C, GPRC5C, ZDHHC8, ASXL2, HAX1, RRAGC, DOCK11, ASS1, DPP7, ZMYND11, GYPC, SHLD2, IGF2R, CTXN1,
ADM2, FBXO32, NAPB, EIF2AK3, LHFPL2, UBQLN2, NDRG4, YEATS4, FOS, URM1, CHCHD6, UBASH3B, RIPOR1, CTH, ID2, LTB, GPR137, COPRS, HNRNPDL, RGS1, TRAPPC3, CD79B, CEBPB, DDIT3, CHST7,
FAM167A, RBPMS2, ARL1, SMARCA2, LYN, NUCKS1, STARD8, CCL22, ITGB1BP1, TSPAN17, PLA2G4C, HLA-DMB, ATP6V0D1, SNTB1, EIF1, EEIG1, MIF4GD, MIEN1, TCF4, PLAAT4, ABI1, SNORA12, WDR19, OCEL1, UAP1L1,
ANXA5, SARS1, TOX2, PRDM1, PMAIP1, ANTXR2, CCDC92, UBL7, SLC38A2, DHRS13, JAZF1, PRXL2B, ATP6V0B, PRDM10, SCRN1, EEF2K, HEG1, AKAP13, SLC39A14, PIK3CG, ACSL5, NEURL2, RTL8C, ZMIZ2, STX3,
FAM13B, ENKD1, CD9, BET1, TTC32, REEP5, CD151, IFNAR2, AGA, GABPB1, SLC43A2, ARID5B, RBM7, NR4A2, FCRL4, SPIN1, MAPKAPK3, TSLIG3A, LGALS3, ARMCX3, RHEBL1, SCRIB, TWSG1, PDCD4, IFT38,
IGFLR1, LMO4, PPP1R15A, PSMD8, OPTN, FAM81A, PHB1, ABTB1, RERE, ACP4, SSNA1, GNPDA1, RGCC, RASSF6, ST6GALNAC5, FCMR, CD83, IRAG2, FBXW4, PHGDH, RAB8B, EEF1A1, CDK4, TP53I13, MAL,
PIGQ, HOXA6, MRPL38, EDF1, UGCG, SIRPA, TMED1, KLHDC2, PPIC, TGIF1, CMSS1, KCTD20, TIPARP, ATOX1, TRIB1, BCL2, RNF145, CGGBP1, MYC
